Sftpc KO mouse GSE35989 sample 75
Mus musculus, Enrichr library Gene Perturbations from GEO

Study: GSE35989
Set type: genes differentially expressed after knockdown, knockout, mutation or overexpression of the named gene
Resource: http://www.ncbi.nlm.nih.gov/geo/

Up-regulated or higher (306):
A130040M12Rik Abca3 Aco2 Acot7 Acp5 Acsl5 Ager Akr1a1 Akr1b1 Aldh1a7 Amotl2 Ang3 Anpep Aox3 Ap3s1 Apoc1 App Aqp5 Arhgdia Arpc1b Atg3 Atp11a Atp1a1 Atp1b1 Atp1b3
Atp5mc3 Atp5mf Atp5mk Atp5pd Atp5pf Atp6v0d1 Atp8a1 B2m Bag1 Bag3 BC031181 Bcam Bcl2a1a Bex2 Bex3 Bex4 Bmp4 Bsg C3 C6 Ca2 Ca4 Calr Capns1 Cbr2
Ccl3 Ccl6 Ccl9 Ccz1 Cd200 Cd74 Cd81 Cdc50b Cebpa Chd3 Chi3l1 Chia1 Chil3 Chmp2a Cited2 Cnn2 Col4a1 Col4a2 Col6a1 Col6a2 Comt Cops9 Coq7 Cox6a1 Cox6b1
Cox6c Cox8a Coxfa4 Creld2 Crip2 Csnk2b Cst3 Ctbp1 Ctdsp1 Ctnnb1 Ctsc Ctsd Ctsh Cxcl15 Cyp2b10 Cyp4v3 Dad1 Dbi Dcxr Ddt Dpp9 Drap1 E430024C06RIK Ear12 Ear3
Eci1 Eef2 Lbp Elovl1 Emb Etfb Exosc7 Fasn Fbp2 Fig4 Fos Ftl1 Gabarap Gadd45g Gas6 Gclc Gde1 Gjb6 Gm10335 Gm12481 Gm16374 Gm19990 Gm4076 Gm7334 Gm8225
Gnb2 Golm1 Gprc5a Gpx1 Gpx4 Gpx8 Grb7 Gstp1 H2-K1 H2-L H3f5 H6pd Hadh Hba-a2 Hc Hdc Higd2a Hsp90ab1 Hspa1a Hspa1b Hspb1 Ifi30 Igfbp7 Il18r1 Il1b
Il33 Ilk Inpp5b Irx1 Irx3 Iscu Isyna1 Itih4 Itprid2 Kcne2 Lcn2 Ldhb Lgi3 Lmo4 LOC100503055 Lrg1 Lrp2 Lrrk2 Ly6c1 Lyz1 Lyz2 Manf Maob Mapkbp1 MARC2
Marveld1 Matn4 Mcfd2 Mid1ip1 Mien1 Mlf2 Msrb1 Mtch1 Muc1 Myl6 Naa38 Napsa Naxe Ndufa1 Ndufa13 Ndufa3 Ndufa7 Ndufb11 Ndufb4c Ndufs3 Niban2 Nme2 Nnat Nop10 Npc2
Npnt Ear2 Nucb1 Nucb2 Oat P4hb Papss1 Pdcd5 Pfkfb4 Pgd Pkm Plekhb1 Plekhb2 Plin2 Pmvk Polr2a Rbp4 Polr2l Pon1 Ppp1cc Prdx3 Prmt8 Prnp Prr15l Prrg3
Psmb3 Psmc3 Psme1 Ptgs1 Ptms Ptprf Pygl Rab15 Rac1 Rack1 Rasl11a Retnla Rhob Rnase4 Rnaset2b Zfp36 Rnf167 Rpl11 Rpl17-ps10 Rpl18a Rpl19 Rpl23a Rpl28 Rps11 Rps17
Rps18-ps6 Rps27l Rps29 Rps6ka1 S100a11 S100g Saraf Scgb1a1 Sec61g Selenbp1 Selenoh Selenow Serpine1 Serpine2 Sf3b5 Sftpb Sftpd Spp1 Slpi Smdt1 Snx25 Acat2 Socs2 Sparc Stard3nl
Sult1a1 Sumo2 Tbc1d2b Tceal9 Tecr Tgoln1 Tgoln2 Tinagl1 Tmbim6 Tmem163 Tmem176b Tmem243 Tmem256 Tmem42 Tmem50b Tmt1a Tmt1a3 Tpp1 Tprg1l Trf Txnip Uqcr11 Uqcrb Uqcrh Vamp8
Vim Vkorc1 Vps28 Wfdc2 Zdhhc3 Zfas1

Down-regulated or lower (294):
Actb, Actg1, Actr3, Ahnak, Alas2, Alcam, Aldh1a1, Amd1, Anxa1, Anxa3, Areg, Arl3, Asah1, Atf3, Atf4, Atp10d, Atp2b1, Atp6ap2, AY036118, B230214O09Rik, Bach1, BC094435, Bhlhe40, Bpifa1, Brd2,
Btg1, Cat, Cav2, Ccnl1, Cd24a, Cd44, Cdcp1, Cdh1, Cdkn1a, Ces1d, Cfap126, Cfap144, Cggbp1, Chrac1, Cldn4, Clic4, Clu, Coq10b, Csrp1, Ctnna1, Cxcl3, Cyb5a, Cyp2a5, Cyp2f2, Cyp2s1,
Cyp4b1, Ddx17, Ddx3x, Ddx5, Dhx15, Dmkn, Dnajb9, Dsp, Dstn, Dusp1, Dusp6, Dynlrb2, Eef1a1, Eef1b2, Efemp1, Egfl6, Egr1, Eif1, Eif4a2, Eif4g2, Eif5, Eif5a, Emp1, Epha2, Ephx1,
Eps8, Ero1a, Errfi1, Ets1, Ets2, F2r, F3, Fat1, Fau, Fhl1, Fnbp1l, Foxa1, Gja1, Glul, Gm10268, Gm13363, Gm13430, Gm16409, GM19558, Gm19579, GM20253, GM20309, GM3601, Gm4354, Gm5526,
Gm5805, Gm6788, Gsn, Gsto1, H1f2, H2-Eb1, H2-T23, H2ac23, H3f3b, Hbb-b2, Hbegf, Hexim1, Hipk3, Hmgn1, Hnrnpa2b1, Hnrnpa3, Hnrnph2, Hnrnpk, Hsp90aa1, Hspa8, Icam1, Idh1, Ier3, Ier5, Ifrd1,
Igha, Igkv6-23, Igkv8-30, Iqgap1, Itpripl2, Jchain, Jmjd1c, Jun, Jund, Klf10, Klf6, Klf9, Kpna2, Krt18, Krt19, Krt8, Krtap17-1, Larp4b, Ldha, Lgals3, LOC100048552, LOC100503721, LOC100504949, LOC630855, Lrrc58,
Ly6e, Maff, Man2a1, Mat2a, Mbnl2, Mcl1, Mex3c, Morf4l1, Morf4l1-ps1, Morf4l2, Mt2, Myl12a, Ndfip1, Nfe2l2, Nfkbia, Nfkbiz, Noct, Nr4a1, Oaz1, Odc1, Pabpc1, Paip2, Pawr, Pcna, Pfn1,
Pgrmc1, Phlda1, Phldb2, Plaur, Pls3, Pnp, Pnrc1, Ppib, Ppp1cb, Prdx1, Prkci, Prom1, Psca, Psmb4, Psmc4, Ptges3, Ptgs2, Ptp4a2, Rab5a, Rab6a, Ran, Rapgef2, Rapgef5, Rasef, Rbbp7,
Rcan1, Rgcc, Rheb, Rhoq, Ripk4, Rnh1, Romo1, Rpl10a, Rpl12, Rpl13, Rpl14, Rpl14-ps1, Rpl17, Rpl26, Rpl27a, Rpl3, Rpl35, Rpl35a, Rpl37rt, Rpl38, Rpl6, Rpl9, Rplp0, Rplp1, Rps13,
Rps14, Rps15a, Rps16-ps2, Rps20, Rps21, Rps24, Rps27a, Rps27rt, Rps28, Rps3a1, Rps4x, Rps5, Rps6-ps4, Rps7, Rtn4, S100a6, Sash1, Sat1, Scd1, Scd2, Scgb3a2, Scpep1, Secisbp2l, Selenop, Sertad1,
Sf3b1, Sftpc, Sgk1, Sgms2, Sh3bgrl, Skil, Skp1, Slc6a14, Smad4, Snord47, Snx17, Sorl1, Sos2, Sowahc, Srgn, Srsf3, Srsf5, Stmn1, Tagln2, Thbs1, Timp3, Tiparp, Tjp1, Tjp2, Tkt,
Tmsb4x, Tob1, Tomm20, Tppp3, Trp53inp1, Tuba1a, Tuba1b, Txnrd1, Ubb-ps, Ubc, Uba52, Vapa, Vasn, Vdac3, Wsb1, Xist, Ywhaq, Zbtb35, Zbtb42
